Gene set: AA-27-TF89_0.1uM
Species: Homo sapiens
Database: Harmonizome dataset NIBR DRUG-seq U2OS MoA Box Gene Expression Profiles
Description: Dose=0.1uM, 1-(6-((2-((6-Amino-5-nitropyridin-2-yl)amino)ethyl)amino)-2-(2,4-dichlorophenyl)pyridin-3-yl)-4-methylpiperazin-2-one targeting GSK3B (Novartis, 11548266)
Link: https://pubchem.ncbi.nlm.nih.gov/compound/11548266
Set type: drug perturbation
Association: gene-drug perturbation associations by differential expression of gene following drug perturbation
Measurement: gene expression by RNA-seq

Increased expression (7):
RACK1, RPS2, FTL, ATF4, PPP1R14B, LIMK2, SH3BGRL3

Decreased expression (7):
- TPM1 (tropomyosin 1)
- NPC2 (NPC intracellular cholesterol transporter 2)
- RRM2 (ribonucleotide reductase regulatory subunit M2)
- CXCL14 (C-X-C motif chemokine ligand 14)
- CRYAB (crystallin alpha B)
- STMN1 (stathmin 1)
- HAPLN1 (hyaluronan and proteoglycan link protein 1)
